Set: C-75-6394
Species: Homo sapiens
Database: Harmonizome dataset CMAP Signatures of Differentially Expressed Genes for Small Molecules
Set type: small molecule perturbation
Association: gene-small molecule associations by differential expression of gene following small molecule perturbation
Measurement: gene expression by microarray

Increased expression (99):
- AKR1C2 (aldo-keto reductase family 1 member C2)
- CCDC134 (coiled-coil domain containing 134)
- CACNA2D2 (calcium voltage-gated channel auxiliary subunit alpha2delta 2)
- TNFSF9 (TNF superfamily member 9)
- AKR1C1 (aldo-keto reductase family 1 member C1)
- CPS1 (carbamoyl-phosphate synthase 1)
- RGCC (regulator of cell cycle)
- CD177 (CD177 molecule)
- CACNA1I (calcium voltage-gated channel subunit alpha1 I)
- GJB3 (gap junction protein beta 3)
- NR0B1 (nuclear receptor subfamily 0 group B member 1)
- CYP2C9 (cytochrome P450 family 2 subfamily C member 9)
- ITM2C (integral membrane protein 2C)
- UCHL1 (ubiquitin C-terminal hydrolase L1)
- NOX1 (NADPH oxidase 1)
- TRIM29 (tripartite motif containing 29)
- KDM8 (lysine demethylase 8 (putative))
- ADAM22 (ADAM metallopeptidase domain 22)
- SLCO1A2 (solute carrier organic anion transporter family member 1A2)
- CHI3L1 (chitinase 3 like 1)
- PPP2R5A (protein phosphatase 2 regulatory subunit B'alpha)
- NPY2R (neuropeptide Y receptor Y2)
- GOSR2 (golgi SNAP receptor complex member 2)
- ARHGAP33 (Rho GTPase activating protein 33)
- TOP3A (DNA topoisomerase III alpha)
- CRAT (carnitine O-acetyltransferase)
- SLC35D1 (solute carrier family 35 member D1)
- SOCS6 (suppressor of cytokine signaling 6)
- VPS45 (vacuolar protein sorting 45 homolog)
- OLFML2B (olfactomedin like 2B)
- PRKCA (protein kinase C alpha)
- KRIT1 (KRIT1 ankyrin repeat containing)
- HES2 (hes family bHLH transcription factor 2)
- DLX5 (distal-less homeobox 5)
- KRT83 (keratin 83)
- SMAD5-AS1 (SMAD5 antisense RNA 1)
- MUC3B (mucin 3B, cell surface associated)
- ACTL8 (actin like 8)
- PPFIA2 (PPFI scaffold protein A2)
- SPOCK2 (SPARC (osteonectin), cwcv and kazal like domains proteoglycan 2)
- CCL13 (C-C motif chemokine ligand 13)
- NUP50 (nucleoporin 50)
- MMP11 (matrix metallopeptidase 11)
- ABCC3 (ATP binding cassette subfamily C member 3)
- DSC3 (desmocollin 3)
- MZF1 (myeloid zinc finger 1)
- ORM1 (orosomucoid 1)
- ADD2 (adducin 2)
- MEG3 (maternally expressed 3)
- GSN-AS1 (GSN antisense RNA 1)
- PTTG2 (pituitary tumor-transforming 2)
- HSPA6 (heat shock protein family A (Hsp70) member 6)
- KRT2 (keratin 2)
- LRRN3 (leucine rich repeat neuronal 3)
- COLGALT2 (collagen beta(1-O)galactosyltransferase 2)
- TAT (tyrosine aminotransferase)
- BICDL1 (BICD family like cargo adaptor 1)
- STRN (striatin)
- TFAP2B (transcription factor AP-2 beta)
- PMFBP1 (polyamine modulated factor 1 binding protein 1)
- CNGA1 (cyclic nucleotide gated channel subunit alpha 1)
- ITIH2 (inter-alpha-trypsin inhibitor heavy chain 2)
- TPP1 (tripeptidyl peptidase 1)
- ATN1 (atrophin 1)
- ADAMTS13 (ADAM metallopeptidase with thrombospondin type 1 motif 13)
- SYN2 (synapsin II)
- PDGFRA (platelet derived growth factor receptor alpha)
- LAMA2 (laminin subunit alpha 2)
- MTHFR (methylenetetrahydrofolate reductase)
- INVS (inversin)
- STOML1 (stomatin like 1)
- TRIM22 (tripartite motif containing 22)
- MMP25 (matrix metallopeptidase 25)
- FCN3 (ficolin 3)
- AFF2 (ALF transcription elongation factor 2)
- ITGB8 (integrin subunit beta 8)
- CREBBP (CREB binding lysine acetyltransferase)
- OSGIN1 (oxidative stress induced growth inhibitor 1)
- HMOX1 (heme oxygenase 1)
- RANBP1 (RAN binding protein 1)
- CPNE7 (copine 7)
- PLCH2 (phospholipase C eta 2)
- CYTH1 (cytohesin 1)
- GP5 (glycoprotein V platelet)
- WSCD1 (WSC domain sialate O sulfotransferase 1)
- FGF3 (fibroblast growth factor 3)
- TECTA (tectorin alpha)
- OSMR (oncostatin M receptor)
- SEMA4F (ssemaphorin 4F)
- THNSL2 (threonine synthase like 2)
- DICER1 (dicer 1, ribonuclease III)
- ANKRD55 (ankyrin repeat domain 55)
- TSHR (thyroid stimulating hormone receptor)
- LSM4 (LSM4 homolog, U6 small nuclear RNA and mRNA degradation associated)
- AQP3 (aquaporin 3 (Gill blood group))
- DOCK10 (dedicator of cytokinesis 10)
- CCL19 (C-C motif chemokine ligand 19)
- DHRS9 (dehydrogenase/reductase 9)
- IRF4 (interferon regulatory factor 4)

Decreased expression (98):
UNC93B1, FUT1, FBXL2, DMTN, LY6G6C, TICAM1, NME5, PWAR5, MST1, VEGFC, MYO1F, GMEB1, RAB3B, PPP2R3B, NRDE2, FAM131A, PDE12, CLCA1, PCDHGA10, DNMT3A, SOAT2, GPR37L1, USP21, TAOK1, GPRIN2,
HOXD11, C8orf44, PLEKHA2, DPY19L1P1, CHRNA2, FGF23, BCO1, XYLT1, EGF, FAM66D, RAMP3, CBL, TDRD12, DDX51, CCDC71, HNRNPA3P1, DGCR5, PCDHB13, RASSF2, THRAP3, BNIP1, STUM, MYO15A, SELL, GUSBP3,
COX6A2, CYP26A1, CBR4, PLPPR1, ICAM4, YRDC, CD82, OR1D2, CBX8, UPK3A, KAT5, IGLL1, HEY2, CLSTN3, GFI1, XAF1, MAP2, TMEM242, APOL6, SCG2, SLC17A2, DOCK3, PICK1, GPR25, CPA4,
PYHIN1, CLIP2, H4C3, LMTK2, COL6A3, SLC66A3, ZNF674, ASGR2, CFAP69, SYT13, YY2, RFX2, NPHS1, F3, PRAMEF10, H4C5, PDE9A, C1QTNF3, MIR600HG, ZG16, SPTBN4, IRF2, SCRN3
